CPC008 A375 24H-ncgc00187898-02-10.0
Homo sapiens, Enrichr library LINCS L1000 Chem Pert

Set type: genes differentially expressed after treatment with a drug or compound
Resource: https://clue.io/

Up-regulated or higher (90):
IFT122, ART3, CEP85, AHNAK, C1QL1, CYP2E1, PAPPA2, ADCYAP1, KIF18B, ITFG2, NRIP3, KNL1, EIF4E, NRG1, ENTPD4, PPP6R1, CHCHD7, ISYNA1, ARHGEF10, ZWINT, ANKRA2, DNAJC16, GNL3L, CCKBR, MBNL1,
TANK, ASMT, CALM1, GIT2, KCNF1, CAPZA2, C1orf56, DVL2, PAGR1, BNC2, RENBP, PTPN13, ADA, C2CD2L, CNPPD1, TDRD3, BABAM2, EZR, CD86, ISG20L2, TSR3, ZCCHC24, GSDME, IGFBP6, HEMK1,
GATA3, ERBIN, TJAP1, VCL, COCH, APEH, GAS2, CCNC, ITGB1, POU3F2, KERA, NCK2, DUSP10, ABHD6, NPRL3, DOP1A, NPM1, ALDH1A3, EPB41L1, CNTFR, PCMT1, HOXD3, FOXM1, KCTD14, ATG12,
ITGA2, TRIM3, SERPINA6, CACNG4, ST8SIA2, CLTB, GPR22, KHDRBS1, CHML, GNAI3, WASHC3, CACNG5, IQCH, CEP104, KHDRBS2

Down-regulated or lower (158):
CYP51A1 FAM131B TFDP1 PSME3IP1 BLVRA GART CHEK1 HMGCS1 ATP2B1 GMIP MARS1 ETS1 HGF ARHGEF18 LDB3 RASGRF1 KHDC4 APOE DDO TMEM230 LHCGR TM4SF1 HLA-DRA DAPK2 PIN1
C6orf62 BHLHE40 GDF10 BCKDHB GABRQ COASY ACAT2 AKAP13 GAR1 CEMIP2 AUP1 MRPS16 AURKAIP1 APPBP2 BACE2 ENPP1 AKTIP ITGB3 BRD3OS NALF2 ZNF586 CD24 IFI44L EBF2 CLCN6
LIN7A WASHC4 ATP5MJ RAB4A OPLAH CMPK1 APBA1 AIP COPS7B CLDN15 E2F2 ABCA2 CD7 MTCL1 MTMR1 HABP4 SMIM7 NOL3 CALHM2 KBTBD2 ADRB2 PGRMC1 EBP CCL5 BCL6
RRP12 CORO1A BOLA1 PYGL DYRK1B CYLD CPNE3 CD40 CACNB2 EHMT1 ABR CISD1 ATG9A CLCN7 LOC100508797 DUSP4 QKI USP7 BMAL1 ARHGAP11A DDAH2 IPO9 APOD DCP1A NCAPD3
CREB3L1 METRN ADSS2 ANK2 DAPK3 H2BC8 SLC25A13 KRIT1 LSR HMGCR CASP2 APMAP RETREG2 COPS8 BRCA2 SMARCA4 PEX11A APOC4 SGF29 FBXO9 CREBZF CRYGB CDC14B ABCG1 NSUN6
FRZB CCDC40 ASH1L TANC2 DMWD CPN2 CENPE CDH9 DDX28 DBP PRAF2 CCNL1 CD300A MAP2K2 GFI1B ZDHHC6 KIAA0894 SATB2 ETF1 ADM CCHCR1 CSF2RA DYNLL1 INPP1 FFAR2
ASPM ARID4B APOC1 RAB27A TMEM109 CREBBP C1orf35 HDC
